# Genes Changed In Mural Cells Of zQ175DN Vs WT PMID32681824

Organism: Mus musculus
Source: Enrichr library HDSigDB Mouse 2021
Set type: gene signatures collected for Huntington's disease research
Resource: https://www.hdinhd.org/

Genes (273):
Nalcn, Cadm1, Tmod3, Atf7ip, Ubc, Pcdh9, Slc4a4, Ehbp1, Grm5, Sparcl1, Sgcz, Sntb1, Rlf, Daam2, Il1rapl1, Lrp1b, Arhgef12, Frmd4a, Ralyl, St6gal1, Bcas3, Ttc14, Ctnnd2, Cst3, Kcnd2,
Prickle1, Pid1, Kcnip4, Csmd3, Smg1, Ptprk, U2surp, Scn2a, Itpr2, Srsf5, Tmbim6, Ndrg4, Ppp3ca, Farp1, Sik3, Chordc1, Igf1r, Gpcpd1, Itm2b, Grid2, Insr, Reps1, Synrg, Nbeal1, Dock4,
Hipk3, Cald1, Gria2, Braf, Pbx3, Cep350, Mast4, Tenm2, Bex1, Mpped2, Crlf3, Eif4g3, Myo6, Cp, Lmo7, Serpini1, Sir2l1, Rab12, Fgf14, Ano4, Ptprd, Polb, Mat2a, Ube2h, Large1,
C2cd5, Itsn2, Camsap2, Ncoa2, Rc3h2, Phactr1, Nlgn1, Glud1, Samd12, Ptpn4, Csmd1, Atg4b, Cacna1e, Ppm1e, Arid5b, Ypel2, Arhgap29, Rora, Ncoa1, Pcca, Mpp7, Gtf2i, Pde8b, Rmdn1, Mapk1,
Cacna1c, Acbd5, Rgs7bp, Nlk, Itch, Lrrtm4, Esyt2, Frmpd4, Ppp2r3a, Plekhg3, Ubn2, Hmg20a, Angptl2, Hip1, Atp6v0b, Ubr5, Hlf, Slc32a1, Rtn3, Tenm3, Pan3, Pde7b, Tanc2, Galnt13, Ttr,
Runx1t1, Wls, Dcc, Spata7, Foxp1, Wasf2, Cntn1, Ptk7, Myo5a, Kalrn, Ddit4l, Robo2, Akap6, Dst, Abi2, Syne1, Fam168b, Kif5b, Atp2b2, Grik2, Itm2c, Dym, Dgki, Ncam2, Ankhd1,
Ankrd12, Ankrd17, Nrg1, Kctd1, Kat6b, Gucy1a1, Raph1, Fam110b, Fam107b, Crtc3, Atp8a2, Abcf1, Prrc2b, Lims1, Kansl1, Cdh18, Daam1, Nrxn3, Bicc1, Pcsk2, Eif4a2, Crebbp, Tia1, Rbm5, Epha6,
Arid1a, Cspg4, Sec62, Maml2, Cadm2, Arhgef11, Fry, Plp1, Stk39, Rab24, Rbfox1, Adgrl3, Ralgapa1, Dlg2, Stag1, Stxbp5l, Grm7, mt-Nd4, Med12l, Vmp1, Setd5, Kansl1l, Gria1, Grin2a, Cdh8,
Ogt, Atp2c1, Kat2b, Cntn4, Mcam, Nrxn1, Ssbp3, Nkain2, Negr1, Ckb, Dock6, Ube3c, Adap2, Gapvd1, Cntn5, Pdzd2, Lrrc4c, Dach1, Kcnma1, Dcbld1, Grina, Pde10a, Cdh2, Glrx3, Smg6,
Rims2, Csnk1d, Lama2, Ank3, Celf2, Rims1, Marf1, Pard3b, Shroom2, Rbfox2, Zeb1, Arhgap31, mt-Atp6, Apba1, Plce1, Kcnq5, Celf1, Cd2ap, Ppp6r2, Ccdc141, Ank2, Eif1, Atrx, Crip2, Rprd1a,
Lamc1, Sdc2, Gpr158, Ddx5, Atp2a2, Vtn, Nrg3, Penk, Cacnb2, Epb41l2, Erc2, Top1, Kirrel3, Akt3, Carmil1, Gpr88, Gabrb2, Gabrg3, Atxn10, Tcf4, Sgip1, Robo1, Utrn

Study: PMID:32681824
